Interstrand Crosslinking Step 2: FA Core Complex CHDI110
Mus musculus, Enrichr library HDSigDB Mouse 2021

Set type: gene signatures collected for Huntington's disease research
Resource: https://www.hdinhd.org/

Genes (10):
- Fanca (Fanconi anemia, complementation group A)
- Faap20 (Fanconi anemia core complex associated protein 20)
- Fance (Fanconi anemia, complementation group E)
- Fancf (Fanconi anemia, complementation group F)
- Fancc (Fanconi anemia, complementation group C)
- Fancg (Fanconi anemia, complementation group G)
- Faap100 (Fanconi anemia core complex associated protein 100)
- Zbtb32 (zinc finger and BTB domain containing 32)
- Fancl (Fanconi anemia, complementation group L)
- Fancb (Fanconi anemia, complementation group B)
